Organism: Homo sapiens
Source: Harmonizome dataset Tahoe Therapeutics Tahoe 100M Perturbation Atlas
Set type: drug perturbation
Association: gene-drug perturbation associations by differential expression of gene following drug perturbation
Measurement: gene expression by RNA-seq

Increased expression (100):
IGFBP3, FNDC3B, LAMC2, SAMD4A, ARHGAP26, SMAD3, LAMA4, APOL1, ZSWIM6, RAD51B, GRB10, MAML2, PITPNC1, HIVEP2, EFNA5, NRG3, DTNA, CMIP, TGM2, VEGFA, CAMK1D, FTH1, PLEC, MCL1, MYH9,
CD74, ZMIZ1, FAM107B, GBE1, LPP, ANKRD11, EXT1, MAP4K4, ANXA2, PPP1R15A, ASPH, DOCK5, AGAP1, SPTBN1, LCN2, DCBLD2, EGR1, SEPTIN9, ITGA3, KIAA1217, ATXN1, MYO1E, TBC1D8, APLP2, SGMS2,
PPARD, SERPINA1, CD44, SLCO4A1, SERPINB1, CRIM1, ITGB4, NDRG1, NCOR2, TNIP1, NPAS2, KRT19, ARIH1, RNF213, SHB, INTS6, PFKFB3, HNRNPC, ACTN1, SLC2A1, TBC1D22A, APP, MX1, HDAC9, EEF2,
NAV2, HIVEP3, OSMR, THSD4, AHNAK2, IFI27, IFIT3, PLAT, MYL6, RCOR1, NOTCH2, HLA-C, EGFR, NEDD4L, ABL2, FOS, CFB, UBASH3B, SMYD3, BAZ1A, FHIP1A, SVIL, MUC16, CFLAR, ECE1

Decreased expression (100):
- MT2A (metallothionein 2A)
- TMSB10 (thymosin beta 10)
- PTMA (prothymosin alpha)
- MT1X (metallothionein 1X)
- NAMPT (nicotinamide phosphoribosyltransferase)
- ERO1A (endoplasmic reticulum oxidoreductase 1 alpha)
- GAPDH (glyceraldehyde-3-phosphate dehydrogenase)
- FTL (ferritin light chain)
- HIF1A (hypoxia inducible factor 1 subunit alpha)
- EIF1 (eukaryotic translation initiation factor 1)
- TSC22D2 (TSC22 domain family member 2)
- NPEPPS (aminopeptidase puromycin sensitive)
- WSB1 (WD repeat and SOCS box containing 1)
- ACTG1 (actin gamma 1)
- ITGB1 (integrin subunit beta 1)
- HSP90B1 (heat shock protein 90 beta family member 1)
- RBPJ (recombination signal binding protein for immunoglobulin kappa J region)
- RBM39 (RNA binding motif protein 39)
- OGA (O-GlcNAcase)
- SPAG9 (sperm associated antigen 9)
- PABPC1 (poly(A) binding protein cytoplasmic 1)
- CD2AP (CD2 associated protein)
- KDM3A (lysine demethylase 3A)
- STRN3 (striatin 3)
- RTN4 (reticulon 4)
- SLC25A36 (solute carrier family 25 member 36)
- UGCG (UDP-glucose ceramide glucosyltransferase)
- ADAM9 (ADAM metallopeptidase domain 9)
- HSPA5 (heat shock protein family A (Hsp70) member 5)
- RIOK3 (RIO kinase 3)
- KDM5B (lysine demethylase 5B)
- RAB6A (RAB6A, member RAS oncogene family)
- KMT2E (lysine methyltransferase 2E (inactive))
- HLA-B (major histocompatibility complex, class I, B)
- ATP1B1 (ATPase Na+/K+ transporting subunit beta 1)
- SNAPC1 (small nuclear RNA activating complex polypeptide 1)
- FAM162A (family with sequence similarity 162 member A)
- ARL6IP1 (ARL6 interacting reticulophagy regulator 1)
- PLAUR (plasminogen activator, urokinase receptor)
- WDR45B (WD repeat domain 45B)
- SEMA3A (semaphorin 3A)
- RAB1A (RAB1A, member RAS oncogene family)
- UBC (ubiquitin C)
- CCNL1 (cyclin L1)
- SCD (stearoyl-CoA desaturase)
- PTTG1IP (PTTG1 interacting protein)
- POTEF (POTE ankyrin domain family member F)
- S100A6 (S100 calcium binding protein A6)
- ZNF292 (zinc finger protein 292)
- MAP1LC3B (microtubule associated protein 1 light chain 3 beta)
- RPLP0 (ribosomal protein lateral stalk subunit P0)
- B2M (beta-2-microglobulin)
- FUT8 (fucosyltransferase 8)
- PDIA3 (protein disulfide isomerase family A member 3)
- SYNRG (synergin gamma)
- ABI1 (abl interactor 1)
- MAP4K3 (mitogen-activated protein kinase kinase kinase kinase 3)
- CCNI (cyclin I)
- TMEM123 (transmembrane protein 123)
- RPL35A (ribosomal protein L35a)
- ARID4B (AT-rich interaction domain 4B)
- PJA2 (praja ring finger ubiquitin ligase 2)
- TMSB4X (thymosin beta 4 X-linked)
- PPP2R2A (protein phosphatase 2 regulatory subunit Balpha)
- PLAU (plasminogen activator, urokinase)
- UBE2D3 (ubiquitin conjugating enzyme E2 D3)
- HNRNPU (heterogeneous nuclear ribonucleoprotein U)
- F3 (coagulation factor III, tissue factor)
- KHDRBS1 (KH RNA binding domain containing, signal transduction associated 1)
- WIPF2 (WAS/WASL interacting protein family member 2)
- VIM (vimentin)
- GNAS (GNAS complex locus)
- RPS21 (ribosomal protein S21)
- NOP58 (NOP58 ribonucleoprotein)
- TOP2A (DNA topoisomerase II alpha)
- INSIG1 (insulin induced gene 1)
- USP3 (ubiquitin specific peptidase 3)
- FRMD5 (FERM domain containing 5)
- MARCHF6 (membrane associated ring-CH-type finger 6)
- LMAN1 (lectin, mannose binding 1)
- RLF (RLF zinc finger)
- GARS1 (glycyl-tRNA synthetase 1)
- TOP1 (DNA topoisomerase I)
- PGK1 (phosphoglycerate kinase 1)
- JMJD1C (jumonji domain containing 1C)
- AP3B1 (adaptor related protein complex 3 subunit beta 1)
- EPS8 (EGFR pathway substrate 8, signaling adaptor)
- LCORL (ligand dependent nuclear receptor corepressor like)
- RBM25 (RNA binding motif protein 25)
- ENO1 (enolase 1)
- DHX15 (DEAH-box helicase 15)
- ITPRID2 (ITPR interacting domain containing 2)
- KPNB1 (karyopherin subunit beta 1)
- MINDY2 (MINDY lysine 48 deubiquitinase 2)
- PDPK1 (3-phosphoinositide dependent protein kinase 1)
- GCC2 (GRIP and coiled-coil domain containing 2)
- PRRC2C (proline rich coiled-coil 2C)
- MICU1 (mitochondrial calcium uptake 1)
- IER3 (immediate early response 3)
- FAM13A (family with sequence similarity 13 member A)

Set: ERK5-IN-2_CFPAC-1
ERK5-IN-2 perturbation in CFPAC-1 cell line (Tahoe Therapeutics)
